BCOR
Homo sapiens, Harmonizome dataset LINCS L1000 CMAP CRISPR Knockout Consensus Signatures

BCL6 corepressor. The protein encoded by this gene was identified as an interacting corepressor of BCL6, a POZ/zinc finger transcription repressor that is required for germinal center formation and may influence apoptosis. This protein selectively interacts with the POZ domain of BCL6, but not with eight other POZ proteins. Specific class I and II histone deacetylases (HDACs) have been shown to interact with this protein, which suggests a possible link between the two classes of HDACs. Several transcript variants encoding different isoforms have been found for this gene. A pseudogene of this gene is found on chromosome Y.[provided by RefSeq, Jun 2010] (NCBI Entrez Gene Database, 54880)

Link: https://ncbi.nlm.nih.gov/gene/54880
Set type: gene perturbation
Association: gene-gene associations by differential expression of gene A following perturbation of gene B
Measurement: gene expression by L1000 assay

Increased expression (250):
HOPX, TCTA, S100A2, KRT17, SPRR1B, S100A7, KRT16, SPINK5, PI3, S100A9, GSTA4, ALOX5AP, XPO7, HPGD, CSRP3, LYPD3, KRT6A, PLBD1, ACTB, SPRR1A, KRT6B, IMPA2, BSG, MKNK1, SLC1A3,
KRT1, LY6D, C1QA, CD14, CHI3L1, PMP22, PKM, ENPP2, LTF, PRMT1, UBE2S, ITGB2, SFN, FABP5, SPINK2, ARHGEF12, PPIC, RGCC, S100A8, ADO, SPRR2B, CXCL13, SLC6A8, PRDX2, RXRA,
CDC20, KRT14, RHOA, TSKU, MEX3D, NES, SLC2A5, G6PD, PSMD10, IL2RB, CLCA4, CD99, VPS72, CHST2, SELENOP, HACD1, SERPINB3, TAGLN2, FABP7, FAM30A, SH3GLB2, KRT5, AQP3, CD151, SPON1,
DUSP2, YBX3, TPM4, AMDHD2, IL32, LIMA1, PEA15, CRCT1, TMEM259, KLK11, CAPNS1, PPL, PRF1, CXCL10, COLEC12, COPS7A, SERPINB4, SLC25A1, TMEM158, CDK2AP1, C1QB, PTN, PRPF31, ELP5, AGT,
CA2, ETHE1, EGR2, DHRS11, ENO1, CLCA2, PERP, ADORA2B, MYBPC1, POLR2E, ACTN4, TMEM45A, SNRPB, SIRT3, RHOH, COXFA4L2, PGGHG, SLC2A1, FAM3C, GGA1, PHLDA2, CHKB, TMEM14A, DNAJA3, HNMT,
CLTB, SLN, FSTL1, PAX6, ABHD17A, SLA, UBE2M, INHBB, IRF8, DENND2B, FKBP11, TRAF1, PKP1, BBOX1, GFAP, GAL, EHBP1, TCF4, TNFSF10, GJA1, RANBP1, KLK13, PDAP1, CALML3, CA12,
HPGDS, PIM1, SLPI, TGM3, MAP7, COL4A5, LAD1, PTGES2, CLCN3, PSMD3, DSP, TTN, PRR5, SRSF1, AK1, PDLIM2, ETFB, CAMK1, IFITM3, PDLIM1, TSPAN6, MRPS12, FGFR3, MAPK6, UBL3,
HLA-B, TNFRSF1A, ZIC1, CD84, TUBB4B, SLC16A1, ECI2, KLHDC3, CAPZB, TPI1, IDO1, PRDX6, PTPN7, FPGS, CD53, AQP4, MRPL12, RAD23A, AIM2, CALR, CDC37, GCG, ADAM28, FCER2, SERPINB5,
ENO2, AKR1B10, NR2F1, AHCYL1, PSMD8, EZH2, PLIN3, NPR3, CYB5A, S100A14, GSTT1, LAPTM4B, PPP5C, ANGPT1, RAD23B, SLCO2B1, IVL, CCR1, CD177, P2RX4, ABCC3, GAS2L1, TRIP6, SPATS2L, ST6GALNAC4,
AHCYL2, ADAMTS5, MCOLN1, C1S, NNT, FGFBP1, PRC1, ELAVL1, CP, SLURP1, EMP1, SLC25A11, CNOT3, HILPDA, PFKL, MYL1, CASP7, CXCL14, MALL, SOWAHC, GNB2, RPS5, IL1RN, TRIM16, PSD4

Decreased expression (250):
TFPI2, TSPYL5, ALCAM, ARHGAP29, EPCAM, S100P, CYP1B1, ADD3, C7, CXCL12, LXN, ESR1, NPY1R, ADIRF, ARMCX1, LSM5, DNAJB4, CSGALNACT1, ADGRG6, HSPH1, CDH1, GNG11, HSPA1A, RPS27L, SLC12A2,
NT5E, ZFPM2, TCEAL2, SCUBE2, MBNL1, ICAM2, ZBTB18, EIF5A, BBX, NUDT9, TOB1, PHF20, SLCO3A1, TFF1, SCGB2A2, CDKN1A, BEX1, NPTX2, THBS1, PDCD4, TMT1A, PLN, ANXA3, PPP1R16B, OLFM4,
UGT2B28, PLIN2, PF4, CCP110, KCNAB1, FAM171A1, MSLN, PRKACB, ENPP1, MGP, HOXC6, IFI6, SLC35A3, PEG3, CRISP3, SFRP1, FGF13, AFF1, PCP4, ZNF721, UCP2, SCGB1D2, NOLC1, ROBO1, THBS2,
RNF144A, ZNF423, PTK2, PLAAT3, COL14A1, IL6ST, DLK1, AKAP12, NAV2, INSR, SPINT2, FAM111A, CCN2, SYBU, ZBTB16, SLC39A8, LPGAT1, CDKN1B, RAP2A, TGFA, F5, PIK3IP1, GREB1, KCNJ16, SMS,
MT1H, CYFIP2, LYZ, TBC1D9, ASCL1, TBPL1, SYT1, SFRP4, SLC1A1, CYP4B1, VNN1, WBP1L, RGS5, CCL20, PRKAR2B, CYRIA, SRPX, IL1R1, DIAPH2, PEX11A, COL10A1, ABAT, WWP1, MFSD1, IGFBP5,
SERPINA1, ASRGL1, AZIN1, PRRG1, GSTM3, NUP58, LRRFIP1, PCLO, GREM1, ARG2, ISYNA1, TRIM22, SYNE1, TBC1D15, SARAF, USP22, NUP93, PPIB, NR2F2, SCGB2A1, COMP, ARNT2, ZC3H13, BIRC3, STK10,
MT1HL1, FOSB, CFD, IRS1, GCA, WFDC2, FADS1, PRPF40A, AHCY, PDGFRL, RTN1, NDUFB8, ANXA1, FXR1, PLA1A, TM9SF2, G0S2, TM9SF3, ARHGAP6, FZD6, CDV3, SEC31A, MT1X, HNRNPA1, GAD1,
SORL1, CMPK1, LEFTY1, ATIC, MT1G, PPP3CA, IGF1R, XPNPEP1, ADCY1, ATP8B1, IPO13, UBQLN2, AGTR1, RARRES1, ARMCX2, LY75, CDH2, IFI27, TPP2, PLAAT4, ASAH1, SLC19A2, STEAP1, CTBP2, ITGB3,
PARM1, RDH14, MT1F, UQCRB, TBL1XR1, PPBP, UPF3A, VPS13C, CRABP1, CCNG1, COL4A3, SLC30A1, EIF5B, RGS4, TRIP12, GALNT6, SGK1, ZNF165, DDX42, MAGED2, GPRASP1, CEMIP, RELN, HBB, SERINC5,
SLC24A3, AOX1, NFIB, CNN1, MX1, SORBS2, SPOCK1, ARFGEF1, ACAT2, ELF1, COLEC11, CHD1, C3orf52, GALC, DEFA4, MFAP3L, CAB39, ZBTB10, BEX4, TCN1, NID2, AMIGO2, MYH11, DDB2, MMD
